Gene set: IGF2R
Species: Homo sapiens
Database: Harmonizome dataset CM4AI KOLF21J CRISPRi Gene Perturbation Atlas
Description: insulin-like growth factor 2 receptor. This gene encodes a receptor for both insulin-like growth factor 2 and mannose 6-phosphate, although the binding sites for either are located on different segments of the receptor. This receptor functions in the intracellular trafficking of lysosomal enzymes, the activation of transforming growth factor beta, and the degradation of insulin-like growth factor 2. While the related mouse gene shows exclusive expression from the maternal allele, imprinting of the human gene appears to be polymorphic, with only a minority of individuals showing expression from the maternal allele. [provided by RefSeq, Apr 2013] (NCBI Entrez Gene Database, 3482)
Set type: gene perturbation
Association: gene-gene perturbation associations by differential expression of gene A following perturbation of gene B
Measurement: gene expression by RNA-seq

Increased expression (195):
SLC10A5, LILRA4, NPAP1, SLC26A1, CRB2, PON1, FOXA2, TM4SF5, HES7, NTRK2, TAS2R9, CXCL11, CLIP4, CLEC3A, CHRD, OAS2, PVRIG, FPR2, P2RY6, HYAL3, PCDHGB3, TRPV6, ABCG5, DRP2, HBZ,
TREML2, PTK6, MYO1A, GAD1, MFAP5, TLX2, OR10A6, SLC25A47, CXorf65, IL17RC, LYVE1, PLCH2, TBR1, SLC30A4, CACNA1S, IL6, TLR7, SEPTIN14, HBG1, SFTPA1, GBP7, ST6GALNAC2, TCERG1L, STMN4, PLCZ1,
EIF2S3B, STING1, OR1R1, CSNK2A2IP, SPDYE8, CFAP97D2, DUSP29, ELOA2, CABCOCO1, MAB21L4, SLC1A7, ADRB1, ALG10B, SAA4, MS4A13, CCR7, C1QL2, SLC9A2, KRABD1, TPTE, ARHGAP15, TMEM119, MYL10, ZNF705D, C15orf62,
HTR3C, GATA3, LRRN4CL, PCDHGC5, FOXD4L6, COXFA4L3, SGCA, NPFFR1, OR56A4, CHI3L2, RGS18, HRCT1, DNAJB13, ZNF132, RNF225, TIGD3, FBXO40, MYF6, CFAP47, ITGBL1, PLSCR5, CHRNA6, DBX2, CERKL, ISL2,
KLHL41, AKNAD1, TMED3, TAF7L, LCN1, NPBWR1, NOX3, CRYBB2, AQP8, OTC, PCDHGA4, SCGB1D2, TMPRSS4, POF1B, MUC17, TECRL, TBX1, CD28, AHSG, HMGB4, APOA5, SYNGR4, USP26, MNX1, CASQ2,
AREG, GJB6, RNASE6, SNAP91, ART1, RNASE9, IGFBP1, OTOL1, SLC6A20, OR14A16, ADGRF5, CLCA4, CRYBA1, DEFA5, APOL6, APOL1, CEP170, RTN4RL1, PRSS37, LYZL1, TMPRSS15, HTR4, A2M, NIPSNAP3B, MCPH1,
ITGA2, HES4, ANKFN1, GZMM, P3H4, PTPRH, RPS6KC1, C1QTNF6, XRN1, ABHD13, NAIF1, URB2, MAPKAP1, RGS12, SEPTIN3, PRKCA, CDH17, OLFML2B, ADAMTSL2, NDRG1, ITPR3, RNFT2, FBXL15, AKR1C1, ZNF624,
MEGF9, XPOT, PLOD1, SLC9A8, GRAMD2B, ZNF836, PPP1R12B, CCNQ, ANXA9, TIPRL, ATP9B, CDK16, SETD5, ZFP36L2, DDX47, ZNRF2, ITPRIPL2, UBE2Z, VWA8, ULK3

Decreased expression (92):
- IGF2R (insulin like growth factor 2 receptor)
- ZFP3 (ZFP3 zinc finger protein)
- C5 (complement C5)
- NCALD (neurocalcin delta)
- UHMK1 (U2AF homology motif kinase 1)
- CLCN1 (chloride voltage-gated channel 1)
- TOGARAM1 (TOG array regulator of axonemal microtubules 1)
- GRIN2C (glutamate ionotropic receptor NMDA type subunit 2C)
- KCNAB3 (potassium voltage-gated channel subfamily A regulatory beta subunit 3)
- RNF187 (ring finger protein 187)
- ARMCX6 (armadillo repeat containing X-linked 6)
- HSPB6 (heat shock protein family B (small) member 6)
- CNDP1 (carnosine dipeptidase 1)
- KCTD19 (potassium channel tetramerization domain containing 19)
- GSTT2 (glutathione S-transferase theta 2 (gene/pseudogene))
- PGM5 (phosphoglucomutase 5)
- ASAH2 (N-acylsphingosine amidohydrolase 2)
- TGM3 (transglutaminase 3)
- CFAP99 (cilia and flagella associated protein 99)
- NAPSA (napsin A aspartic peptidase)
- GOPC (golgi associated PDZ and coiled-coil motif containing)
- PAX3 (paired box 3)
- POSTN (periostin)
- MUC5B (mucin 5B, oligomeric mucus/gel-forming)
- CELF6 (CUGBP Elav-like family member 6)
- LCN10 (lipocalin 10)
- MEIKIN (meiotic kinetochore factor)
- MUC20 (mucin 20, cell surface associated)
- KLLN (killin, p53 regulated DNA replication inhibitor)
- LYNX1 (Ly6/neurotoxin 1)
- SIM2 (SIM bHLH transcription factor 2)
- CALML6 (calmodulin like 6)
- CEBPA (CCAAT enhancer binding protein alpha)
- ASIC4 (acid sensing ion channel subunit family member 4)
- SVOP (SV2 related protein)
- OPRM1 (opioid receptor mu 1)
- SYNE3 (spectrin repeat containing nuclear envelope family member 3)
- PDCD1LG2 (programmed cell death 1 ligand 2)
- IGIP (IgA inducing protein)
- PLAAT4 (phospholipase A and acyltransferase 4)
- C11orf42 (chromosome 11 open reading frame 42)
- ACP4 (acid phosphatase 4)
- BECN1 (beclin 1)
- GFI1B (growth factor independent 1B transcriptional repressor)
- KCNC2 (potassium voltage-gated channel subfamily C member 2)
- SMIM23 (small integral membrane protein 23)
- CCDC154 (coiled-coil domain containing 154)
- LRRC32 (leucine rich repeat containing 32)
- RIPK1 (receptor interacting serine/threonine kinase 1)
- SURF6 (surfeit 6)
- PARVG (parvin gamma)
- ADORA1 (adenosine A1 receptor)
- FBP1 (fructose-bisphosphatase 1)
- N4BP2L2 (NEDD4 binding protein 2 like 2)
- FBLN7 (fibulin 7)
- SCN9A (sodium voltage-gated channel alpha subunit 9)
- NPR1 (natriuretic peptide receptor 1)
- GMPPB (GDP-mannose pyrophosphorylase B)
- SSBP1 (single stranded DNA binding protein 1)
- NT5DC1 (5'-nucleotidase domain containing 1)
- RRAGA (Ras related GTP binding A)
- FGFR1OP2 (FGFR1 oncogene partner 2)
- VANGL2 (VANGL planar cell polarity protein 2)
- SESN1 (sestrin 1)
- CXCL5 (C-X-C motif chemokine ligand 5)
- ENG (endoglin)
- GCC2 (GRIP and coiled-coil domain containing 2)
- IQCN (IQ motif containing N)
- SMIM41 (small integral membrane protein 41)
- RDM1 (RAD52 motif containing 1)
- CARHSP1 (calcium regulated heat stable protein 1)
- PHACTR1 (phosphatase and actin regulator 1)
- UNG (uracil DNA glycosylase)
- PRUNE1 (prune exopolyphosphatase 1)
- KRABD4 (KRAB domain containing 4)
- PCYT1A (phosphate cytidylyltransferase 1A, choline)
- HLA-DOA (major histocompatibility complex, class II, DO alpha)
- DCTN1 (dynactin subunit 1)
- KCNJ13 (potassium inwardly rectifying channel subfamily J member 13)
- ST6GALNAC6 (ST6 N-acetylgalactosaminide alpha-2,6-sialyltransferase 6)
- SCFD2 (sec1 family domain containing 2)
- SHLD3 (shieldin complex subunit 3)
- PLAG1 (PLAG1 zinc finger)
- PTPN3 (protein tyrosine phosphatase non-receptor type 3)
- CTNNB1 (catenin beta 1)
- GSG1 (germ cell associated 1)
- FUNDC2 (FUN14 domain containing 2)
- ZFP62 (ZFP62 zinc finger protein)
- RNF121 (ring finger protein 121)
- FDX2 (ferredoxin 2)
- MRPS24 (mitochondrial ribosomal protein S24)
- MYCBPAP (MYCBP associated protein)
